# CPC007 HA1E 6H-trichostatin a-10.0

Organism: Homo sapiens
Source: Enrichr library LINCS L1000 Chem Pert
Set type: genes differentially expressed after treatment with a drug or compound
Resource: https://clue.io/

Up-regulated or higher (217):
AAK1 ABI2 ABR ABRAXAS2 ACADL ACKR4 ACOX1 ACSBG2 ADAMTS7 ADH5 AFF1 AHCYL2 AK2 AKAP13 AKR1C2 AKR1C3 ALAD ALDH7A1 ALMS1 ALPG AMACR ANXA11 APBA1 APBB2 APEH
APOA1 APOE AQP4 AR ARFGEF1 ARHGAP28 ARHGAP35 ARID1A ASRGL1 ATG12 ATP6V0A2 ATP6V0E1 ATP6V1F AURKA AURKB AZGP1 BABAM2 BAX BBIP1 BCL7B BEST2 BNIP3 BTF3P11 BZW1 C10orf95
C2CD2L C5 CA12 CALU CAPG CCDC144A CCHCR1 CCNA1 CD163 CD68 CDC14B CDK13 CENPN CEP72 CFH CHRDL1 CMPK1 CNOT3 CNOT8 COCH COL18A1 COL1A1 COPS7B COPS8 CPNE3
CPNE6 CREBL2 CREG1 CRISP1 CSF2RA CTNNA1 CTNND2 CTSB CYP1A2 CYP2R1 DAPK1 DBH DBR1 DCAF11 DCTD DCTN5 DDX52 DHRS12 DICER1 DLGAP2 DMTN DNAH3 DNASE1L3 DNMT3L DNTTIP2
DST DTX2 ELK1 EN1 ENDOU ENPP1 ETAA1 FBXO24 FERMT2 FOSL2 FRMPD1 FUT1 GABRA6 GADD45A GAL GALNT3 GAR1 GK GNA15 GNAI3 GNB5 GOLGA1 GOLGB1 GRK6 GRWD1
GULP1 HMOX2 HNRNPH2 HSPH1 HTR3A HUS1 IFI44L IFNW1 IGHM IGSF3 IKZF1 IL22RA1 IL6ST IMP4 INTS9 ISYNA1 ITGA8 ITGB4 KAT2B KAT7 KAZN KCNA2 KCNQ2 KDM6A KHDRBS3
KIF15 KIF18A KIF18B KIR3DL1 KLHL20 KLHL26 LAMP2 LAP3 LDAH LDLRAP1 LILRB3 MAPKBP1 MCOLN1 MELK MIIP MTERF3 NABP2 NAXD NCR1 NCR3 NOTCH1 NPM1 NR0B1 NRG1 NSG2
OR1D2 ORC1 PGM1 PLS1 PLXND1 PPFIBP1 PPP2R3B PRKCQ PRNP PROS1 PRY PSMA7 PTGES RAB3GAP2 RETREG2 SHTN1 SLC17A7 TAF4 TAF7L TAF9B TBC1D1 TCF20 TCP10L3 TEDC2 TGFB2
TGFBR2 TMEM97 TRIM2 UBE2C VCAM1 WASHC3 WSB1 WWC2 XK YIF1B ZNF512B ZNF586 ZNF821 ZNF83 ZNF862 ZNF91 ZWINT

Down-regulated or lower (125):
- AASDHPPT (aminoadipate-semialdehyde dehydrogenase-phosphopantetheinyl transferase)
- ACTR5 (actin related protein 5)
- ACVR1 (activin A receptor type 1)
- ACYP2 (acylphosphatase 2)
- ADM (adrenomedullin)
- AIMP2 (aminoacyl tRNA synthetase complex interacting multifunctional protein 2)
- ALMS1 (ALMS1 centrosome and basal body associated protein)
- AMD1 (adenosylmethionine decarboxylase 1)
- ANO10 (anoctamin 10)
- AP1M2 (adaptor related protein complex 1 subunit mu 2)
- AP3D1 (adaptor related protein complex 3 subunit delta 1)
- APAF1 (apoptotic peptidase activating factor 1)
- APOBEC3G (apolipoprotein B mRNA editing enzyme catalytic subunit 3G)
- ARHGAP25 (Rho GTPase activating protein 25)
- ARID5B (AT-rich interaction domain 5B)
- ARIH2 (ariadne RBR E3 ubiquitin protein ligase 2)
- ARL3 (ARF like GTPase 3)
- ASGR1 (asialoglycoprotein receptor 1)
- ATP6V0E1 (ATPase H+ transporting V0 subunit e1)
- ATP6V1D (ATPase H+ transporting V1 subunit D)
- B3GALT1 (beta-1,3-galactosyltransferase 1)
- BAHCC1 (BAH domain and coiled-coil containing 1)
- BAZ2A (bromodomain adjacent to zinc finger domain 2A)
- BBS4 (Bardet-Biedl syndrome 4)
- BCAM (basal cell adhesion molecule (Lutheran blood group))
- BCLAF1 (BCL2 associated transcription factor 1)
- BCR (BCR activator of RhoGEF and GTPase)
- BGN (biglycan)
- BICD2 (BICD cargo adaptor 2)
- BIN1 (bridging integrator 1)
- BLZF1 (basic leucine zipper nuclear factor 1)
- BMP3 (bone morphogenetic protein 3)
- BMP4 (bone morphogenetic protein 4)
- BRD4 (bromodomain containing 4)
- BRF2 (BRF2 general transcription factor IIIB subunit)
- CAD (carbamoyl-phosphate synthetase 2, aspartate transcarbamylase, and dihydroorotase)
- CALY (calcyon neuron specific vesicular protein)
- CAPZA2 (capping actin protein of muscle Z-line subunit alpha 2)
- CASP3 (caspase 3)
- CBX3 (chromobox 3)
- CCDC186 (coiled-coil domain containing 186)
- CCDC25 (coiled-coil domain containing 25)
- CCHCR1 (coiled-coil alpha-helical rod protein 1)
- CD28 (CD28 molecule)
- CD3G (CD3 gamma subunit of T-cell receptor complex)
- CDHR1 (cadherin related family member 1)
- CDK5RAP3 (CDK5 regulatory subunit associated protein 3)
- CDKN1C (cyclin dependent kinase inhibitor 1C)
- CGGBP1 (CGG triplet repeat binding protein 1)
- CISD1 (CDGSH iron sulfur domain 1)
- CMKLR1 (chemerin chemokine-like receptor 1)
- CROCC (ciliary rootlet coiled-coil, rootletin)
- CTNND1 (catenin delta 1)
- CYFIP2 (cytoplasmic FMR1 interacting protein 2)
- CYP2A7P1 (cytochrome P450 family 2 subfamily A member 7 pseudogene 1)
- DAXX (death domain associated protein)
- DDX3X (DEAD-box helicase 3 X-linked)
- DDX43 (DEAD-box helicase 43)
- DEGS1 (delta 4-desaturase, sphingolipid 1)
- DMAC2L (distal membrane arm assembly component 2 like)
- DOK4 (docking protein 4)
- DRAM1 (DNA damage regulated autophagy modulator 1)
- EIF3M (eukaryotic translation initiation factor 3 subunit M)
- EIF4A1 (eukaryotic translation initiation factor 4A1)
- EIF4G1 (eukaryotic translation initiation factor 4 gamma 1)
- ELF5 (E74 like ETS transcription factor 5)
- EPHA3 (EPH receptor A3)
- ERLIN1 (ER lipid raft associated 1)
- FAM149B1 (family with sequence similarity 149 member B1)
- FDFT1 (farnesyl-diphosphate farnesyltransferase 1)
- FGA (fibrinogen alpha chain)
- FHL2 (four and a half LIM domains 2)
- FKBP1A (FKBP prolyl isomerase 1A)
- GAA (alpha glucosidase)
- GAPDH (glyceraldehyde-3-phosphate dehydrogenase)
- GET1 (guided entry of tail-anchored proteins factor 1)
- GHITM (growth hormone inducible transmembrane protein)
- GMIP (GEM interacting protein)
- GNL3L (G protein nucleolar 3 like)
- GNPDA1 (glucosamine-6-phosphate deaminase 1)
- GPR137 (G protein-coupled receptor 137)
- GRIN1 (glutamate ionotropic receptor NMDA type subunit 1)
- GUF1 (GTP binding elongation factor GUF1)
- GZMB (granzyme B)
- H2AC8 (H2A clustered histone 8)
- HAMP (hepcidin antimicrobial peptide)
- HLA-DMA (major histocompatibility complex, class II, DM alpha)
- HRC (histidine rich calcium binding protein)
- HROB (homologous recombination factor with OB-fold)
- IL1A (interleukin 1 alpha)
- JMJD6 (jumonji domain containing 6, arginine demethylase and lysine hydroxylase)
- JPT2 (Jupiter microtubule associated homolog 2)
- KCNK5 (potassium two pore domain channel subfamily K member 5)
- KNG1 (kininogen 1)
- KRT19P2 (keratin 19 pseudogene 2)
- LPCAT4 (lysophosphatidylcholine acyltransferase 4)
- LYRM1 (LYR motif containing 1)
- MAPKAPK2 (MAPK activated protein kinase 2)
- MNAT1 (MNAT1 component of CDK activating kinase)
- NALF2 (NALCN channel auxiliary factor 2)
- NPR2 (natriuretic peptide receptor 2)
- NRF1 (nuclear respiratory factor 1)
- NTRK2 (neurotrophic receptor tyrosine kinase 2)
- NUS1P3 (NUS1 pseudogene 3)
- NUSAP1 (nucleolar and spindle associated protein 1)
- PRKAR1B (protein kinase cAMP-dependent type I regulatory subunit beta)
- PTPN1 (protein tyrosine phosphatase non-receptor type 1)
- PTPRF (protein tyrosine phosphatase receptor type F)
- RAC2 (Rac family small GTPase 2)
- RBM12B (RNA binding motif protein 12B)
- RBPMS (RNA binding protein, mRNA processing factor)
- RECK (reversion inducing cysteine rich protein with kazal motifs)
- RFX5 (regulatory factor X5)
- RMC1 (regulator of MON1-CCZ1)
- RPN1 (ribophorin I)
- SH3BP5 (SH3 domain binding protein 5)
- SLF2 (SMC5/6 complex localization factor 2)
- SMNDC1 (survival motor neuron domain containing 1)
- TCERG1 (transcription elongation regulator 1)
- TMCO1 (transmembrane and coiled-coil domains 1)
- TMPRSS3 (transmembrane serine protease 3)
- TP53BP1 (tumor protein p53 binding protein 1)
- TSPAN3 (tetraspanin 3)
- TUBB6 (tubulin beta 6 class V)
- ZNF10 (zinc finger protein 10)
